# Differences Wat Wildtype 14-3-3Zeta GSE66716 1

Organism: Mus musculus
Source: Enrichr library RNAseq Automatic GEO Signatures Mouse
Set type: genes differentially expressed between conditions of a GEO RNA-seq study

Up-regulated or higher (250):
1700088E04Rik, 4930444P10Rik, 4930453N24Rik, Aacs, Acacb, Acr, Adcy1, Adh1, Alx1, Amn1, Apoc1, Apold1, Arl2bp, Arl4a, Arl4d, Asns, Atf4, Atp5mc3, Atp5mg, Atp5mj, Atp5mk, Atp5pd, Atp5pf, Azin2, Bag1,
Bbof1, Bco1, Birc2, C2, C6, Camk2n1, Ccdc60, Ccdc62, Cdk5rap1, Cebpb, Cenpv, Cep43, Ces1f, Cfap210, Cfap36, Cfap69, Cfap91, Cfd, Chchd10, Chka, Chuk, Cimap1b, Clk1, Clk4, Clpp,
Cnbp, Coq10b, Coq7, Coq8b, Cox5a, Cox7a2, Coxfa4, Cpsf7, Csad, Csrnp1, Cuedc1, Cyp1a1, Cyp26b1, Cyp2e1, Cyp2f2, Dcst2, Ddt, Ddx42, Ddx52, Dgcr6, Dgka, Dixdc1, Dnajc21, Drap1, Efcab8,
Enkd1, Epha2, Ephx2, Erhrt-ps, Etfbkmt, Ewsr1, Fam227a, Fau, Fus, Gde1, Glrx3, Gm10108, Gm10297, Gm10443, Gm10647, Gm12191, Gm12338, Gm14567, Gm29216, Gm3488, Gm8276, Gnl2, Gpat4, Grik5, Grin2b,
Gsta3, Gsta4, Gstp1, Hdgf, Hint2, Hmces, Hnrnph1, Hoga1, Hoxa7, Hsd17b8, Ifrd1, Igsf11, Il6, Inca1, Isca1, Katnal2, Rbp2, Lhx1, Lmbr1l, Lrrc36, Luc7l, Mapk6, MARC2, Marchf7, Mbd1,
Mcts2, Mfn1, Mgst1, Micos10, Mkrn2os, Morn3, Mpdu1, Mphosph6, Mrpl33, Mrpl38, Msto1, mt-Atp6, mt-Nd1, mt-Nd3, mt-Nd6, Mt1, Mt2, Mterf3, Ndufa12, Ndufa2, Ndufa3, Ndufa5, Ndufa6, Ndufb10, Ndufb5,
Ndufb9, Ndufc2, Ndufs3, Ndufs4, Ndufs6, Ndufv2, Net1, Nfkbiz, Nmd3, Nop58, Nr4a1, Nr4a3, Sf1, Nxf1, Osgin1, Pabpn1, Pacsin3, Pak1ip1, Pcsk4, Pdcd5-ps, Phf1, Phyhd1, Plk3, Pmvk, Ppp2r2d,
Ppp4r4, Prodh, Prox1, Psma3, Ptbp2, Pts, Pttg1, Rapgef4, Rbmx, Rev1, Rexo5, Riiad1, Rnf7, Romo1, RP24-560O24.2, Rpgrip1, Rpl24, Rps12-ps3, Rps13-ps2, Rundc3b, S100a1, S100a16, Sephs2, Serpina3b, Sfpq,
Sfxn1, Sik1, Slc12a2, Slc25a15, Slc25a33, Slc25a39, Slirp, Sltm, Snhg11, Snrpe, Sod1, Sowahb, Spata22, Spdya, Spry2, Sra1, Srek1, Srsf1, Srsf11, Srsf5, Srsf6, Srsf7, Syt14, Tagln, Tbata,
Tcim, Tekt2, Tiparp, Tlcd4, Tmc7, Tomm7, Trim24, Trim39, Tst, Ttll7, Unc45a, Uqcrb, Uqcrc2, Uqcrh, Usp50, Vmn1r-ps128, Vmp1, Vwa3a, Whr1, Yod1, Zcchc7, Zdbf2, Zfand5, Zfand6, Zmym5

Down-regulated or lower (250):
2510009E07Rik, 9930111J21Rik1, 9930111J21Rik2, Abca9, Abhd12, Adcy7, Adgre1, Akap10, Ankfy1, Ap1b1, Arhgap31, Arhgdia, Arhgef11, Arl10, Arpc1b, Arsb, Asah1, Atf7, Atf7ip, Atp13a2, Atp6v0c, Atp6v0d2, Atp6v1a, Atpsckmt, Birc6,
Bltp2, Bod1l, C1qa, C1qb, CAAA01147332.1, Calhm2, Capg, Castor2, Cbl, Ccr2, Cd22, Cd300a, Cd300ld4, Cd68, Cdc37, Cep68, Cic, Clec12a, Clip2, Cnpy3, Col1a1, Col1a2, Colgalt1, Cotl1, Cpq,
Creg1, Crkl, Csf1r, Csk, Csprs, Ctsd, Ctss, Cyb561a3, Cybb, Cyfip1, Dagla, Daglb, Dck, Dclk1, Dcp2, Dctn1, Dmxl1, Dnajc13, Dock2, Edem3, Elmo2, Emilin1, Exoc4, Exoc6b, Eya3,
Fam114a1, Fam20c, Fbn1, Fcrl2, Fkbp15, Fn1, Folr2, Galnt4, Gask1b, Gba1, Ggta1, Glg1, Glmp, Gm12185, GM14548, Gm15433, Gna12, Gnai2, Gns, Gpnmb, Gpr68, Grn, Gusb, Gvin-ps6, H2-DMa,
H2bc8, Hacd4, Hdac5, Heatr5a, Hectd3, Hexa, Ifi209, Igf2r, Igkv3-2, Igsf10, Igsf8, Irgq, Islr, Itgam, Itgb2, Itsn2, Kif13b, Lamp1, Lcp2, Leprotl1, Lpar5, Lrp6, Ly9, Lyz2, Man1c1,
Man2b1, Man2b2, Mapk14, Marf1, Matn2, Mavs, Mfap3, Mfsd12, Minpp1, Mob1a, Mon1b, Mpeg1, Psap, Mtpn, Mycbp2, Myo1e, Myo1f, Naglu, Nagpa, Natd1, Nckap1l, Nfic, Nhlrc3, Nkiras2, Nme4,
Orai3, Ostm1, Otulinl, Parp1, Pcyox1, Pgm2l1, Pigs, Pip4k2b, Pip5k1c, Pirb, Pkn1, Plbd2, Pld3, Pltp, Plxna1, Ppt2, Pkd1, Cap1, Prxl2c, Psme2b, Ptafr, Ptgfr, Ptpn6, Ptpra, Rab5b,
Ralbp1, Rap1gds1, Rasa1, Rassf3, Rbl1, Rpl30, Sash3, Sdc3, Selplg, Septin9, Sgsh, Sh3bgrl3, Siglec1, Siglec15, Sipa1l1, Slc13a3, Slc37a2, Slc38a10, Slc7a8, Smcr8, Snx27, Snx29, Soat1, Spi1, Srgap2,
St18, St6galnac6, Stk4, Tanc2, Taok3, Tbc1d13, Tbc1d22a, Tbc1d2b, Tbc1d5, Tbc1d9b, Tet3, Tfeb, Tgfb1, Tln1, Tlr9, Tmem132a, Tmem165, Tmppe, Tnfrsf14, Tnfrsf21, Tnip1, Lcp1, Tpcn1, Tpp1, Tpra1,
Trem2, Tril, Trim21, Trim65, Ttc7, Ttf2, Tyrobp, Ucp2, Ulbp1, Vav3, Vps13b, Was, Washc4, Wdfy3, Wdr81, Wfs1, Wwp1, Xylt2, Ywhaz, Zfp282, Zfp319, Zfp366, Zfp710, Zfp871, Zfp984

Study: GSE66716
